Organism: Homo sapiens
Source: Enrichr library LINCS L1000 Chem Pert
Set type: genes differentially expressed after treatment with a drug or compound
Resource: https://clue.io/

Up-regulated or higher (180):
AAR2, AASS, ABO, ABRAXAS2, ACKR4, ADRA2A, ADRA2B, AK2, ALOX5AP, AMDHD2, ANGPTL2, ANKRD10, ANXA4, AOC1, AOC4P, APOC1, APOE, APOO, ARHGAP33, ARHGAP35, ARHGEF11, ARHGEF3, ARID1A, ARID5B, ART1,
ASIC2, ASXL1, ATAD3A, ATP11A, ATP1B2, ATP2A3, ATP6V1C1, ATPAF2, AURKA, BAG4, BAHCC1, BAP1, BCL7C, BCLAF1, BTD, BTK, C1QB, CA14, CA4, CACNA1B, CACNG4, CACNG5, CALM3, CALU, CAPN10,
CARMIL1, CASP5, CCDC59, CCL18, CCL25, CCND2, CDK11A, CENPF, CEP104, CEP131, CHD7, CHD8, CHI3L1, CLDN7, CMC2, COPZ2, CPS1, CPS1-IT1, CRAT, CRHR1, CSNK2A1, CSTF2T, CTBP1, CTRL, CTTN,
CXCR4, CYLD, CYP3A7, CYP4A11, CYSLTR2, CYTH1, DCAF4, DCLRE1C, DCTD, DDX28, DGCR11, DGKA, DKK3, DNAAF2, DNAJC2, DPM2, DR1, DUSP5, DYRK2, DYSF, EDA, EDEM3, EGFR, EHD2, EI24,
ELF5, EN1, FAM149B1, FAM174C, FDFT1, FGF6, FRY, FUT3, FUT7, GALNS, GATA4, GCAT, GCFC2, GIN1, GINS2, GLP2R, GLRA3, GLRX3, GNRHR, GPC1, GPR107, GPSM3, GUCA1A, GZMA, H2BC4,
HADH, HBB, HCFC2, HDAC6, HDC, HGD, HIGD1B, HLF, HNF4G, HNRNPA3, HOMER2, HPRT1, ITGB6, JPT2, JUN, KIF5C, KLHL21, LAP3, LINC00597, MAMLD1, NABP1, NALF1, NOS3, ODR4, OGFOD3,
OXSR1, P4HA2, PHKB, PPIL2, PPP6C, PRCP, PRKAR1B, PROS1, PRR7, PSMA2, PWP1, RAC2, RAD50, REG1CP, RHOV, SH3BP5, SMIM8, SORBS3, SSBP2, SYK, TAF1A, TCERG1, TMCO1, TRIM13, UBQLN2,
UTP14A, VAPB, VWA7, XPNPEP2, XPO7

Down-regulated or lower (105):
RREB1, CACFD1, CASP7, TBX10, NALF2, HOXD10, PPP1R7, CLEC1B, ANXA9, HMBS, FRMPD4, COPS2, ADCY9, CTSD, ZSCAN18, IDH3A, COPS8, IDH1, HLTF, HNRNPH2, ESR1, NEU2, DNAJB1, BMAL1, FRS2,
CHD3, MACF1, SRC, ATP2A3, PLEKHM1, MVB12B, ELP4, PTK2, DNAJC7, KANSL1L, BRD3OS, SPINK2, APOOL, IGHM, CTSE, PYCR3, SMNDC1, ASCL1, APOA1, ALDOB, KDSR, COPS7B, OGT, GNL3L, CNOT4,
CRK, EPS8L2, HLF, NPEPL1, CRY2, HSPA1L, CRYBB1, HEBP1, SBSPON, FAM174B, CASQ2, STX1A, IFT122, CYP2E1, CD74, ATG4A, GNPAT, PNOC, ADSS2, HMGN5, GRID2, AJAP1, CASP3, DOCK6, CEP135,
CNTNAP1, GTF3A, PPP1R14B, HBS1L, DKC1, MAP4K5, FH, ASGR1, FHL1, CRISP3, ELK4, ADRA1A, CREB1, HRH4, ALDH9A1, FAM222B, VCAN, GBE1, STAT5B, APC2, NGRN, BDH1, DCAF6, RPL39L, SINHCAF,
DSP, HUS1, C2orf68, MYO9B, ALDOA

Gene list: CPC014 HT29 6H-v4877-10.0
